Gene set: LJP007 HCC515 24H-KW-2449-10
Species: Homo sapiens
Database: Enrichr library LINCS L1000 Chem Pert
Set type: genes differentially expressed after treatment with a drug or compound
Resource: https://clue.io/

Up-regulated or higher (46):
AGR2 ANO1 AQP1 AREG ASMTL ATP6AP2 BAMBI BEX1 BTG2 CASK CES1 CLDN10 COX7B CSNK1E DEFB1 DLK1 DNAJC12 F13A1 GSTP1 HBB IFITM1 IL6ST LRP10 LTBP3 MAGEA3
MAGEA6 MAGED2 PER1 PIP PLAC8 PYCR1 RAB9A RELB RGS1 RGS10 RHOB SELENOP SFTPC SLC39A6 SLC39A8 SRGN TNS1 TSC22D3 TXNIP WFDC2 XYLT1

Down-regulated or lower (59):
- FGFR3 (fibroblast growth factor receptor 3)
- ENO1 (enolase 1)
- CELF2 (CUGBP Elav-like family member 2)
- RND3 (Rho family GTPase 3)
- HMGB2 (high mobility group box 2)
- TUBB (tubulin beta class I)
- C6orf62 (chromosome 6 open reading frame 62)
- ADM (adrenomedullin)
- CHI3L1 (chitinase 3 like 1)
- CRABP2 (cellular retinoic acid binding protein 2)
- BPHL (biphenyl hydrolase like)
- EFEMP1 (EGF-like fibulin extracellular matrix protein 1)
- TYMS (thymidylate synthetase)
- DEK (DEK proto-oncogene)
- NREP (neuronal regeneration related protein)
- RFC2 (replication factor C subunit 2)
- GJA1 (gap junction protein alpha 1)
- PCNA (proliferating cell nuclear antigen)
- ITGA6 (integrin subunit alpha 6)
- LAPTM4B (lysosomal protein transmembrane 4 beta)
- EIF4A1 (eukaryotic translation initiation factor 4A1)
- MCM6 (minichromosome maintenance complex component 6)
- ZWINT (ZW10 interacting kinetochore protein)
- AHNAK2 (AHNAK nucleoprotein 2)
- GINS1 (GINS complex subunit 1)
- CYP3A5 (cytochrome P450 family 3 subfamily A member 5)
- CDK1 (cyclin dependent kinase 1)
- TYRP1 (tyrosinase related protein 1)
- YME1L1 (YME1 like 1 ATPase)
- GBP1 (guanylate binding protein 1)
- RRM2 (ribonucleotide reductase regulatory subunit M2)
- CDC45 (cell division cycle 45)
- TPD52L1 (TPD52 like 1)
- AUTS2 (activator of transcription and developmental regulator AUTS2)
- CDC42 (cell division cycle 42)
- ZFPM2 (zinc finger protein, FOG family member 2)
- MYOF (myoferlin)
- IL1RN (interleukin 1 receptor antagonist)
- SERPINB5 (serpin family B member 5)
- FABP5 (fatty acid binding protein 5)
- HNRNPAB (heterogeneous nuclear ribonucleoprotein A/B)
- PAX6 (paired box 6)
- H2AX (H2A.X variant histone)
- CAP2 (cyclase associated actin cytoskeleton regulatory protein 2)
- S100A10 (S100 calcium binding protein A10)
- TOP2A (DNA topoisomerase II alpha)
- GPNMB (glycoprotein nmb)
- PGAM1 (phosphoglycerate mutase 1)
- LMO4 (LIM domain only 4)
- KLF4 (KLF transcription factor 4)
- ARL4C (ARF like GTPase 4C)
- SRSF6 (serine and arginine rich splicing factor 6)
- TUBB4B (tubulin beta 4B class IVb)
- KPNA2 (karyopherin subunit alpha 2)
- MMP12 (matrix metallopeptidase 12)
- PSRC1 (proline and serine rich coiled-coil 1)
- SRSF7 (serine and arginine rich splicing factor 7)
- DSP (desmoplakin)
- SULF1 (sulfatase 1)
